Organism: Mus musculus
Source: Enrichr library RummaGEO DrugPerturbations 2025
Set type: genes differentially expressed after treatment with a drug or compound
Resource: https://rummageo.com/

Up-regulated or higher (36):
- Acer1 (alkaline ceramidase 1)
- ADH1C
- Hap1 (huntingtin-associated protein 1)
- Apoa1 (apolipoprotein A-I)
- Bdkrb2 (bradykinin receptor, beta 2)
- Ccnb3 (cyclin B3)
- Cic (capicua transcriptional repressor)
- Crebzf (CREB/ATF bZIP transcription factor)
- Dlg5 (discs large MAGUK scaffold protein 5)
- Edem2 (ER degradation enhancer, mannosidase alpha-like 2)
- Krt10 (keratin 10)
- Lgr6 (leucine-rich repeat-containing G protein-coupled receptor 6)
- Midn (midnolin)
- Myo19 (myosin XIX)
- Nfatc2 (nuclear factor of activated T cells, cytoplasmic, calcineurin dependent 2)
- Nherf4 (NHERF family PDZ scaffold protein 4)
- Otos (otospiralin)
- Otud6a (OTU domain containing 6A)
- Ovol2 (ovo like zinc finger 2)
- Pbx4 (pre B cell leukemia homeobox 4)
- Plppr3 (phospholipid phosphatase related 3)
- Prdm12 (PR domain containing 12)
- Rad54l2 (RAD54 like 2 (S. cerevisiae))
- Ryr1 (ryanodine receptor 1, skeletal muscle)
- Sgsh (N-sulfoglucosamine sulfohydrolase (sulfamidase))
- Slc25a21 (solute carrier family 25 (mitochondrial oxodicarboxylate carrier), member 21)
- Slc25a27 (solute carrier family 25, member 27)
- Smg7 (SMG7 nonsense mediated mRNA decay factor)
- Sorbs3 (sorbin and SH3 domain containing 3)
- Xdh (xanthine dehydrogenase)
- Sp1 (trans-acting transcription factor 1)
- Synpo (synaptopodin)
- Tmem201 (transmembrane protein 201)
- Vwa3a (von Willebrand factor A domain containing 3A)
- Zbtb32 (zinc finger and BTB domain containing 32)
- Zswim9 (zinc finger SWIM-type containing 9)

Down-regulated or lower (92):
- Abcf1 (ATP-binding cassette, sub-family F member 1)
- Actr6 (ARP6 actin-related protein 6)
- Adam2 (a disintegrin and metallopeptidase domain 2)
- Adam32 (a disintegrin and metallopeptidase domain 32)
- Angptl8 (angiopoietin-like 8)
- Arrdc3 (arrestin domain containing 3)
- Ash2l (ASH2 like histone lysine methyltransferase complex subunit)
- Atp6v1g1 (ATPase, H+ transporting, lysosomal V1 subunit G1)
- Aurkb (aurora kinase B)
- Boll (boule homolog, RNA binding protein)
- Ccnb2 (cyclin B2)
- Cct6b (chaperonin containing TCP1 subunit 6B)
- Cdc20 (cell division cycle 20)
- Cenpp (centromere protein P)
- Cenpu (centromere protein U)
- Chfr (checkpoint with forkhead and ring finger domains)
- Cpsf1 (cleavage and polyadenylation specific factor 1)
- Daw1 (dynein assembly factor with WDR repeat domains 1)
- Dcaf11 (DDB1 and CUL4 associated factor 11)
- Ddx1 (DEAD box helicase 1)
- Dnai3 (dynein axonemal intermediate chain 3)
- Dnhd1 (dynein heavy chain domain 1)
- Drc3 (dynein regulatory complex subunit 3)
- Ercc2 (excision repair cross-complementing rodent repair deficiency, complementation group 2)
- Ero1b (endoplasmic reticulum oxidoreductase 1 beta)
- Fbp1 (fructose bisphosphatase 1)
- Fkbp8 (FK506 binding protein 8)
- Foxb2 (forkhead box B2)
- Galk2 (galactokinase 2)
- Gatad1 (GATA zinc finger domain containing 1)
- Gdpd4 (glycerophosphodiester phosphodiesterase domain containing 4)
- Gipc2 (GIPC PDZ domain containing family, member 2)
- Glrx3 (glutaredoxin 3)
- Glt8d1 (glycosyltransferase 8 domain containing 1)
- Glyr1 (glyoxylate reductase 1 homolog (Arabidopsis))
- Gmcl1 (germ cell-less, spermatogenesis associated 1)
- Gnpnat1 (glucosamine-phosphate N-acetyltransferase 1)
- Hopx (HOP homeobox)
- Hsdl1 (hydroxysteroid dehydrogenase like 1)
- Idi1 (isopentenyl-diphosphate delta isomerase)
- Iffo1 (intermediate filament family orphan 1)
- Ifnk (interferon kappa)
- Ift80 (intraflagellar transport 80)
- Itfg1 (integrin alpha FG-GAP repeat containing 1)
- Kif18a (kinesin family member 18A)
- Klc2 (kinesin light chain 2)
- Kntc1 (kinetochore associated 1)
- Lrpprc (leucine-rich PPR-motif containing)
- Lrrc71 (leucine rich repeat containing 71)
- Macrod2 (mono-ADP ribosylhydrolase 2)
- Man2a2 (mannosidase 2, alpha 2)
- Mindy4 (MINDY lysine 48 deubiquitinase 4)
- Myl4 (myosin, light polypeptide 4)
- Napa (N-ethylmaleimide sensitive fusion protein attachment protein alpha)
- Ndufs1 (NADH:ubiquinone oxidoreductase core subunit S1)
- Nuggc (nuclear GTPase, germinal center associated)
- Nup205 (nucleoporin 205)
- Pcdha1 (protocadherin alpha 1)
- Pcna (proliferating cell nuclear antigen)
- Pdhx (pyruvate dehydrogenase complex, component X)
- Ppp1r12c (protein phosphatase 1, regulatory subunit 12C)
- Prmt7 (protein arginine N-methyltransferase 7)
- Psma3 (proteasome subunit alpha 3)
- Psmc5 (protease (prosome, macropain) 26S subunit, ATPase 5)
- Rabl6 (RAB, member RAS oncogene family-like 6)
- Ranbp17 (RAN binding protein 17)
- Rnf40 (ring finger protein 40)
- Rps6ka4 (ribosomal protein S6 kinase A4)
- Rrm2 (ribonucleotide reductase M2)
- Sephs2 (selenophosphate synthetase 2)
- Skic2 (SKI2 subunit of superkiller complex)
- Slc26a8 (solute carrier family 26, member 8)
- Slc9c1 (solute carrier family 9, subfamily C (Na+-transporting carboxylic acid decarboxylase), member 1)
- Smc2 (structural maintenance of chromosomes 2)
- Snx25 (sorting nexin 25)
- Spc25 (SPC25, NDC80 kinetochore complex component, homolog (S. cerevisiae))
- Spint1 (serine protease inhibitor, Kunitz type 1)
- St13 (suppression of tumorigenicity 13)
- Stag3 (STAG3 cohesin complex component)
- Stkld1 (serine/threonine kinase-like domain containing 1)
- Stox1 (storkhead box 1)
- Tacc3 (transforming, acidic coiled-coil containing protein 3)
- Tdrd9 (tudor domain containing 9)
- Tgfbrap1 (transforming growth factor, beta receptor associated protein 1)
- Tmed5 (transmembrane p24 trafficking protein 5)
- Tmprss12 (transmembrane (C-terminal) protease, serine 12)
- Trmt2a (TRM2 tRNA methyltransferase 2A)
- Tsnaxip1 (translin-associated factor X (Tsnax) interacting protein 1)
- Ubxn11 (UBX domain protein 11)
- Vapa (vesicle-associated membrane protein, associated protein A)
- Wdr93 (WD repeat domain 93)
- Zbtb17 (zinc finger and BTB domain containing 17)

Gene set: GSE83145 1 V 0 TAMOXIFEN MOUSE
Study: GSE83145
